CPC007 HT29 24H-ncgc00185684-02-10.0
Homo sapiens, Enrichr library LINCS L1000 Chem Pert

Set type: genes differentially expressed after treatment with a drug or compound
Resource: https://clue.io/

Up-regulated or higher (205):
ABHD2, ACOX1, ACSF2, ACTG1, ADD3, ADH5, ADRA2B, AGA, AGO2, AIRIM, AKIRIN2-AS1, AKR1A1, AKR1C2, ALDH1L1, ALDH7A1, ALG12, ALMS1, ANAPC5, ANKRD12, ANP32A, AP2B1, AP2S1, APOE, APOOL, ARHGEF3,
ARID5B, ARIH1, ARMC6, ASB6, ASF1B, ATP11B, ATP6V1C1, ATXN10, ATXN2L, AVIL, B4GALNT1, B9D2, BCL2L13, BCLAF1, BICD2, BNC2, BTF3P11, BTG3, C2CD5, C5, CACNG5, CAD, CARD8, CBLL1, CCDC106,
CCDC144A, CCKAR, CCL25, CCNI, CCR9, CD58, CD81, CDC14A, CDH3, CDHR1, CDK13, CEBPD, CEP76, CERS6, CGGBP1, CHI3L1, CLDN7, CLDND1, CLEC10A, CLEC11A, CLN3, CNKSR1, CNOT1, CNPPD1, CNTN1,
COL8A2, CPSF7, CRBN, CTRB2, DCAF10, DDX18, DDX3X, DGCR6L, DGCR8, DNAJB4, DNAJC6, DNASE1L2, DNMT3L, DPT, DSE, DSG2, DYRK2, EDEM3, EIF3B, EMC7, ENTPD4, EP300, EPN2, EPRS1, ERAP1,
ERBB4, ERLIN1, ETHE1, EZH1, FDFT1, FGFR2, FHL5, FMO3, FOSL1, FOXF1, FSCN1, GALNT3, GART, GAS7, GCAT, GDI2, GFAP, GGT1, GGTLC1, GNA11, GNAT1, GOLGA3, GOLGA8A, GPR107, GTPBP8,
GTSE1, H3C11, H4C1, HEATR1, HECW1, HEMK1, HEXB, HLF, HNF4G, HNRNPD, HRAS, HSD17B11, IDS, INTS3, INVS, IRS4, JUN, KCND3, KDM5D, KDSR, KIAA0753, KIF15, KRT5, LAP3, LMO4,
MAGEB3, MAIP1, MNAT1, NEUROG3, NOP14-AS1, NOTCH1, NRXN2, NUDT2, OR7A5, OSBPL2, PCDH7, PCLAF, PGGT1B, PHKB, PKP3, PLS1, PMM2, POP4, PPARG, PRKAG2, PRNP, PTGDR, PTK2B, PTPRF, PYY,
QPCTL, RAC2, RAP1GAP, RNF34, RRN3, SH3BP5, SLC30A10, SLC39A4, SNCA, SND1-IT1, SPATA6, STAC, STK10, SYK, TAPBPL, TBC1D1, TIMP3, TMEM50A, TOR1AIP1, TOX4, TRIM13, TRIM2, UBE2C, UNC93B1, UTP25,
VPS35L, VWA7, ZNF813, ZNF814, ZNF816

Down-regulated or lower (167):
CD164, DYNC1H1, DLX4, CENPA, BDH1, LAGE3, FOLH1, PLEKHH3, TGFBR2, DBN1, BACH1, PSME2, HROB, CCT5, APPBP2, ANKRD27, GK, TRAM2, RAB27A, ANXA3, CD47, ARHGAP26, HPCA, APAF1, BBS7,
CD86, CDC14A, ARMC8, HNRNPC, CLEC5A, FIRRM, RPL39L, CHST3, CHD9, ALOX12, GFI1B, TOR1A, ZC2HC1C, GPX7, CR2, CLDN1, ARL1, ALAD, PLCB3, TFDP1, KIFBP, GMIP, BABAM2, ATRN, NTRK2,
BTN3A1, KIF14, ASB8, KYAT3, CASP7, ARAP3, EIF5A, PTPN21, FRAT2, OPLAH, RETREG2, DOT1L, ASB1, CPNE3, EGFR, EFCAB14, COL5A1, FUT2, APBB2, ACTR5, AURKA, GPATCH3, CD320, ASTN1, AMD1,
CDK10, CCPG1, CAPNS1, CMA1, BTD, ATP8B4, H2BC5, PTK2, IKBKE, ATP5MJ, H2AC6, CES3, FXYD3, APOA1, CHD8, AMH, CD7, GNB3, H2AC8, PTPRC, DUSP3, BCL6, CLSTN1, EED, WASF3,
GAS7, NR1H2, EID1, CD6, ADAM3A, GNAS, GUCY1A2, ASNS, HMGCS1, ANKHD1, AP4S1, FGF18, ALOX12B, ACTB, ANKLE2, TIMM17B, ATP6V0A1, H2AZ2, LSR, MYL9, GUCA2B, ADAMTS2, FUBP1, ADAM5, COL4A6,
CRK, SLC37A4, CLDN11, EPHA4, NENF, POLG2, SACK1E, NUP133, IKBKB, FBN1, STAT5B, CDKL5, BCAR3, FRAT1, CDC16, CAPRIN1, NGRN, NIBAN1, ELMO1, JMJD6, RPN1, ATP6V1D, AGGF1, GTF2A1, DCAKD,
IL1R1, CD84, CACNG1, FERMT2, GPM6A, ADGRE3, CYP1A1, AHCYL2, GRK3, ECEL1, ANKRD2, DAXX, CDH18, ADCY1, OXCT1, DEGS1, LRRC41
